Organism: Homo sapiens
Source: ChEA3 benchmark signatures
Content: genes that go up after a single transcription factor is knocked out, knocked down or overexpressed (GEO study)

Genes (428):
ABCC3, ABHD2, ACLY, ACO1, ACSL3, ACSL4, ACTG1, ACTN1, ACTN4, ACTR2, ACTR3, ADAM8, ADAM9, ADGRA3, ADGRG1, AGR2, AGRN, AHCYL1, AHNAK, AHNAK2, AKAP12, AKR1B10, ALCAM, ALDH1A3, AMIGO2,
AMOTL2, ANKRD1, AP2B1, APLP2, APOL1, APP, ARFGEF2, ARHGAP29, ARL6IP1, ARPC2, ASPH, ATG16L1, ATP1B1, ATP2A2, ATP5F1B, AXL, AZIN1, B4GALT4, BAZ2A, BCAT1, BCL2L1, BCL9L, BICC1, BOD1L1, BZW1,
C3, CAB39, CALM2, CALU, CANX, CAP1, CAPN2, CAV1, CCN1, CCN2, CCNG2, CCNI, CCT8, CD44, CD46, CD47, CDC42, CDC42BPB, CDC50A, CDC50B, CDCP1, CENPF, CFLAR, CGN, CHD2,
CLDN4, CLIC4, CLSTN1, CLTC, CMPK1, CNOT1, CORO1C, CP, CREG1, CRIM1, CSDE1, CSNK1E, CTNNA1, CTNNAL1, CTNND1, CTSD, CXCL5, CXCL8, CYP1B1, CYP24A1, DDOST, DDR1, DDX17, DDX21, DDX3X,
DEFB1, DHCR24, DHX15, DSG2, DST, DSTN, DUSP5, DUSP6, DYNC1H1, ECE1, ECT2, EEF1A1, EEF1G, EEF2, EFCAB14, EFEMP1, EHF, EIF2S3, EIF3D, EIF3L, EIF4A2, EIF4B, EIF4G2, EIF6, ELOVL1,
ENO1, EPAS1, EPCAM, EREG, ERO1A, ERRFI1, ETS1, EZR, F11R, F2R, FAM168B, FAM3C, FAT1, FDPS, FGFBP1, FKBP10, FLII, FLNA, FLNB, FMNL1, FNDC3B, FOSL2, FSTL1, FTH1, FTL,
FUT8, FZR1, G3BP1, G3BP2, GALNT2, GANAB, GDI2, GFPT1, GLUD1, GNB1, GNS, GOLM1, GPRC5A, GPX2, GRB7, HACD3, HAS3, HBEGF, HDAC7, HDGF, HDLBP, HECTD1, HIF1A, HLA-DPA1, HLA-DRA,
HMGA1, HMGCS1, HNRNPF, HNRNPR, HOMER2, HOOK2, HPCAL1, HSP90AA1, HSP90AB1, HSP90B1, HSPA5, HSPA8, HSPD1, HSPG2, HUWE1, HYOU1, IDH1, IDI1, IER3, IGFBP5, INF2, INSIG1, IPO7, IQGAP1, IRS1,
ITGA2, ITGA6, ITGAV, ITGB1, ITGB4, ITPRID2, JAK1, JUP, KHNYN, KIF5B, KLF3, KLF6, KRT17, KRT18, KRT23, KRT80, KRT81, KTN1, LAMA4, LAMB3, LAMC2, LASP1, LBR, LCN2, LDHB,
LDLR, LGALS8, LIF, LIMA1, LIPH, LMAN1, LPP, LRP10, LRPPRC, LRRC8A, LRRFIP1, LTBP2, LY6E, MACC1, MACF1, MAL2, MALL, MAP4K4, MCFD2, MCL1, MEST, MET, MGLL, MKI67, MMP14,
MORF4L1, MPZL2, MRFAP1, MRPL36, MSMO1, MSN, MT-ATP6, MT-ND4L, MT2A, MTRNR2L12, MTRNR2L8, MUC1, MUC5AC, MYH9, MYOF, NABP1, NAMPT, NBR1, NCKAP1, NCOA4, NFE2L1, NFKBIZ, NHSL3, NIBAN2, NOTCH2,
NPEPPS, NRP1, NUCKS1, NUCLEOLIN, OCIAD1, OSMR, P4HB, PABPC1, PAICS, PAPOLA, PCBP2, PCDH7, PDIA4, PDIA6, PDXK, PEG10, PFKFB3, PFKP, PGAM4, PGD, PGK1, PHLDA1, PICALM, PIM3, PLEKHB2,
PLS1, PLS3, PLXNB2, PMEPA1, PPP1CB, PRDX1, PRKAR1A, PRKDC, PROM1, PRPF38B, PRRC2C, PRSS23, PRSS8, PTBP3, PTGES3, PTGS2, PTMA, PTP4A1, PTP4A2, PTPN11, PTPN12, PTPN14, PTPRF, QSOX1, RANGAP1,
RBCK1, RBM47, RBMS2, RBPJ, RDH11, RDX, RPL22, RPL3, RPL9P8, RPN2, RPS4Y1, RRM2, RTN4, SDC1, SDC4, SEC14L1, SEL1L, SEL1L3, SELL, SEMA3A, SEMA4B, SEMA7A, SEPTIN6, SEPTIN9, SERINC3,
SERPINA1, SF3B1, SHC1, SLC12A2, SLC19A1, SLC20A1, SLC20A2, SLC22A5, SLC25A3, SLC2A1, SLC5A3, SLC6A14, SLC7A11, SLC7A5, SMAD3, SNRNP200, SORL1, SPATS2L, SPINT1, SPTAN1, SPTBN1, SPTLC2, SQOR, SQSTM1, SREBF2,
ST13, STT3A, SYNE2, TACSTD2, TBL1XR1, TFRC, TGFA, TGFB2, TGFBI, TGFBR2, TGM2, TGOLN2, THBS1, TJP1, TM4SF4, TM9SF3, TMBIM1, TMBIM6, TMED10, TMED2, TMEM123, TNC, TNFAIP2, TNFRSF10B, TNFRSF21,
TNS3, TNS4, TOMM20, TOP2A, TOX4, TPM1, TPM4, TRAM1, TRIB3, TRIP12, TSPAN1, TXNIP, TXNRD1, UBE2H, UBR4, UGDH, VCAN, VCL, VEGFA, WAC, WDR1, XRCC5, XRCC6, YAP1, YME1L1,
YWHAQ, YWHAZ, ZC3H7B

Experiment: ELF3 KO CFPAC1 HUMAN GSE64558 RNASEQ UP
